Gene list: propafenone-1722
Species: Homo sapiens
Database: Harmonizome dataset CMAP Signatures of Differentially Expressed Genes for Small Molecules
Set type: small molecule perturbation
Association: gene-small molecule associations by differential expression of gene following small molecule perturbation
Measurement: gene expression by microarray

Increased expression (100):
MST1 DPP6 GJD2 TM7SF2 C1QTNF3 SGSH SLC1A7 HIF1AN OLFM1 EPM2A POLD4 FAM66D FBXO42 C2CD2L CDC42EP4 FEM1C GPATCH3 CDC5L TNFSF4 LZTS3 MINK1 HDAC11 COPS7B AFF2 CA5BP1
WTAP CIITA GGA2 PSPN PPME1 RGS3 TTC3 ATP10B CCN3 SKIC8 BPIFA1 RBM19 MTHFS ZNF248 SMG7 ZC3H7B EMC1 LRRC41 TEX261 PIP5K1B ZNF518A FAS CYLD TP53I3 PUS7L
FKBP6 CLPTM1 BBC3 PBX2 PCOTH CXCR3 F12 MPPED1 KLHL35 ABL2 AKAP8L HEXA MMP19 TBX6 ZNF142 NUDT7 NPFFR1 LENEP CELA3A DEF8 AMT MFAP5 CAPN10 MOB3B PARD3
CACNG4 KDELR3 EPB41L5 CIDEC TFAP4 LLGL1 MAPK10 KLHL18 SIRT5 CROT LMF2 GFOD2 RGSL1 OCRL KIAA1549L TMEM127 WDR13 APLP2 PCGF2 DUS2 ZFYVE9 ATOSB CDS2 CD70 PCDH7

Decreased expression (99):
- ACO1 (aconitase 1)
- ACP6 (acid phosphatase 6, lysophosphatidic)
- ADRB2 (adrenoceptor beta 2)
- ANAPC15 (anaphase promoting complex subunit 15)
- ANKRA2 (ankyrin repeat family A member 2)
- ANKRD36B (ankyrin repeat domain 36B)
- ARHGEF10L (Rho guanine nucleotide exchange factor 10 like)
- ARL5A (ARF like GTPase 5A)
- ASB13 (ankyrin repeat and SOCS box containing 13)
- ATAD2B (ATPase family AAA domain containing 2B)
- C5orf15 (chromosome 5 open reading frame 15)
- CARHSP1 (calcium regulated heat stable protein 1)
- CD82 (CD82 molecule)
- CDCA3 (cell division cycle associated 3)
- CFL1 (cofilin 1)
- CLDND1 (claudin domain containing 1)
- CLK1 (CDC like kinase 1)
- COMMD8 (COMM domain containing 8)
- CSF3R (colony stimulating factor 3 receptor)
- DCAF16 (DDB1 and CUL4 associated factor 16)
- DCAF6 (DDB1 and CUL4 associated factor 6)
- DCTN6 (dynactin subunit 6)
- DENND4A (DENN domain containing 4A)
- DONSON (DNA replication fork stabilization factor DONSON)
- DYNC1I2 (dynein cytoplasmic 1 intermediate chain 2)
- DYNLL1 (dynein light chain LC8-type 1)
- ERF (ETS2 repressor factor)
- FAM114A1 (family with sequence similarity 114 member A1)
- FAM3C (FAM3 metabolism regulating signaling molecule C)
- FAM50B (family with sequence similarity 50 member B)
- FBXO5 (F-box protein 5)
- FTH1P5 (ferritin heavy chain 1 pseudogene 5)
- GDAP2 (ganglioside induced differentiation associated protein 2)
- GMPS (guanosine monophosphate synthase)
- GTF2A2 (general transcription factor IIA subunit 2)
- GTF2F2 (general transcription factor IIF subunit 2)
- H2BC12L (H2B clustered histone 12 like)
- H2BC7 (H2B clustered histone 7)
- HCAR3 (hydroxycarboxylic acid receptor 3)
- HDAC4 (histone deacetylase 4)
- HERC1 (HECT and RLD domain containing E3 ubiquitin protein ligase family member 1)
- HJURP (Holliday junction recognition protein)
- HMG20A (high mobility group 20A)
- ICE2 (interactor of little elongation complex ELL subunit 2)
- KDM5C (lysine demethylase 5C)
- LPGAT1 (lysophosphatidylglycerol acyltransferase 1)
- LRIF1 (ligand dependent nuclear receptor interacting factor 1)
- MAGEF1 (MAGE family member F1)
- MED17 (mediator complex subunit 17)
- MED4 (mediator complex subunit 4)
- MINDY3 (MINDY lysine 48 deubiquitinase 3)
- MRPL28 (mitochondrial ribosomal protein L28)
- MRPL33 (mitochondrial ribosomal protein L33)
- MT1HL1 (metallothionein 1H like 1)
- MTMR6 (myotubularin related protein 6)
- MYL12A (myosin light chain 12A)
- NQO2 (N-ribosyldihydronicotinamide:quinone dehydrogenase 2)
- NRIP3 (nuclear receptor interacting protein 3)
- NT5DC3 (5'-nucleotidase domain containing 3)
- NUBP2 (NUBP iron-sulfur cluster assembly factor 2, cytosolic)
- OVGP1 (oviductal glycoprotein 1)
- PAGR1 (PAXIP1 associated glutamate rich protein 1)
- PAQR3 (progestin and adipoQ receptor family member 3)
- PEX12 (peroxisomal biogenesis factor 12)
- PLCD1 (phospholipase C delta 1)
- POTEKP (POTE ankyrin domain family member K, pseudogene)
- PPM1G (protein phosphatase, Mg2+/Mn2+ dependent 1G)
- RALA (RAS like proto-oncogene A)
- RIN1 (Ras and Rab interactor 1)
- RSL24D1 (ribosomal L24 domain containing 1)
- SELENOW (selenoprotein W)
- SERPINB10 (serpin family B member 10)
- SKA1 (spindle and kinetochore associated complex subunit 1)
- SLC19A2 (solute carrier family 19 member 2)
- SLC25A28 (solute carrier family 25 member 28)
- SLC25A40 (solute carrier family 25 member 40)
- SLC7A7 (solute carrier family 7 member 7)
- SNRNP35 (small nuclear ribonucleoprotein U11/U12 subunit 35)
- STK26 (serine/threonine kinase 26)
- STXBP3 (syntaxin binding protein 3)
- TAF12 (TATA-box binding protein associated factor 12)
- TAF5 (TATA-box binding protein associated factor 5)
- TEX30 (testis expressed 30)
- TIMM10B (translocase of inner mitochondrial membrane 10B)
- TINF2 (TERF1 interacting nuclear factor 2)
- TJP2 (tight junction protein 2)
- TMA16 (translation machinery associated 16 homolog)
- TMA7 (translation machinery associated 7 homolog)
- TRAPPC11 (trafficking protein particle complex subunit 11)
- TRIM8 (tripartite motif containing 8)
- TSPAN32 (tetraspanin 32)
- TSR2 (TSR2 ribosome maturation factor)
- TVP23B (trans-golgi network vesicle protein 23 homolog B)
- TXLNA (taxilin alpha)
- VCPKMT (valosin containing protein lysine methyltransferase)
- ZNF140 (zinc finger protein 140)
- ZNF432 (zinc finger protein 432)
- ZNF652 (zinc finger protein 652)
- ZNHIT1 (zinc finger HIT-type containing 1)
